MYLK knockdown 96h HT29
Homo sapiens, Enrichr library L1000 Kinase and GPCR Perturbations

Set type: genes differentially expressed after knockdown, knockout, mutation or overexpression of the named gene
Resource: https://clue.io/

Up-regulated or higher (300):
PVALB, H2AC18, WDR59, DIPK2B, CD37, KDM8, KRT38, C9, LRRC61, BTNL2, PYHIN1, PSMB2, MAT2A, FASTK, ATP2B3, XPO6, RAB4B, RPL26, ABHD11, RPS29, SLC6A20, HTR4, LMAN1L, GPR65, CD3G,
LOC441601, TMEM8B, USP22, NHP2, RNF17, KANSL3, PTPN14, FGF20, FNDC4, GRK6, SLC4A10, MLH3, SLC17A6, KCNJ3, OSBP, NFATC3, IFT122, CASP5, HPS6, FER1L4, EPO, ZNF335, RAD21L1, VGLL3, SLC1A4,
ICE2, CCT8L2, CTDNEP1, NCR1, PIK3CD, CALCB, RDH16, ITIH1, LINC00652, DNAAF5, CCT5, ACVR2A, NR6A1, ERBB3, NF1, RALGPS2, TMEM74B, SLC39A2, RPLP2, RPL13P5, DKFZP434C153, PACS2, IL22, LTBP2, AP5S1,
PRSS53, SLC17A9, TTC38, ARHGEF15, MX1, PPM1A, ZNF518A, GPR171, OR12D3, HTT, RBM25, GCM1, ARHGEF38, NDUFB6, BTN1A1, MYO15A, KIF21B, EIF4EBP1, HRG, STARD8, RAB35, NDUFB3, PNMA3, PPFIBP2, CD302,
CD40LG, MOGAT2, VRK3, MIS18BP1, GNL3, ASIC1, ZNF208, EIF4G3, LRRTM2, NCR2, BRINP2, CCDC144A, FAAP24, LAGE3, IKZF1, RNASEH2B, SLC5A1, NSD3, DIAPH2-AS1, GBX1, USP2, ZNF574, ATXN8OS, TRIM31, SPTBN4,
SEMA4F, TTPA, LCOR, PRDM13, KRTAP1-1, PPIAL4A, CSF2, RUSC1, ANKRD27, REM1, WRNIP1, C3orf36, SCN10A, SMC3, GFM1, LOC339290, FAM3A, ZSCAN32, PLD2, EIF2S2, ERAP1, SLC12A8, B4GALT2, CD160, GSTM2,
ZNF408, MRPS14, CDC123, KIR2DL2, TNN, MIS12, MAMLD1, VPS50, POLE, CABP5, ITGAM, SETDB1, SMPD2, RPGR, CD3E, EPS8L3, BTBD18, CCDC7, RAB2A, C14orf93, NDUFV1, RPS12, CT55, MTHFD2, TRMT61A,
IL3, TIPRL, BEST1, ATP9A, KRT37, CHRNA6, EMID1, KLRD1, LRRC31, RPS15, SLC24A2, GKN1, PCDHB8, CRHR2, TEX15, KCNQ1DN, SH2D3C, AGO4, CDKN1B, IL25, ACTG1, FAM120A, P2RY4, WSCD2, HEMK2,
CCL25, ZKSCAN8, HYAL4, ZNF480, IFNA1, LINC02249, NUMB, RPL15, IGFBP1, PICK1, SLC6A7, STEAP1B, ZNF37BP, KCNA1, CHRNE, KIAA0040, ELAC1, PRDM11, RMND5A, F9, NDOR1, ATP8A2, CYTH4, H6PD, RPUSD2,
HPCAL4, SNX15, GPR68, PMVK, PIM2, TNFRSF9, DOK1, CCZ1, ACOT11, NPAP1, OR7E19P, PIK3IP1, SRPK3, TSPY1, SDF4, FTSJ1, ANKRD26, PFKFB2, GPATCH3, ZNF770, FLNB, STOML2, HRH4, GNAI1, IL36RN,
NR4A1, PCDHA3, CBLB, VHL, NGLY1, ASGR2, RDH8, NENF, RPL6, ELOC, NYX, ANGEL1, ADORA3, ALLC, STK10, ATAD5, YJU2, SUSD6, UQCC1, NAP1L2, PLS1, IL33R, SOSTDC1, SYN2, SETD4,
CHCHD2, TAOK3, ELP4, TMT1A, RAB31, IL22RA1, COMMD4, KIZ, SLC8A2, TBK1, FBXW10B, MMP27, AIF1, KLRC4, ZFP30, SPTBN5, KCNJ6, SKIC2, NPY6RP, CABP2, ATG10, SKI, ZNF446, TEX12, SLC25A11

Down-regulated or lower (300):
SEMA6D, SLC4A1AP, TBC1D10B, KPNA6, ERVMER34-1, THOC5, ACTR3B, CTDP1, TTF1, TUB, A4GNT, EIF2S1, MTNR1A, RTN4, ABHD8, FOS, AGMAT, NOSIP, NTS, CORO1C, IGHMBP2, RGS7, IL1A, PMEPA1, PNLIP,
AREG, LAMC2, SLC25A13, LMTK2, PLEKHH3, MPHOSPH10, ZSCAN16, OTUD3, GPR20, FSCN2, RAB38, NME5, NPAS1, RPL37, SUZ12, TEX28, MYO5A, TOPBP1, PKIG, S1PR2, ERAL1, NFE2L1, ZDHHC17, PAGR1, VSIG10,
C2orf42, PTPRM, FLJ11292, RFPL2, FOXM1, CDKL3, TIA1, EIF3E, DCAF13, ITGAE, RBBP9, MAP1S, SLC25A44, CPEB3, PDSS2, MITF, MDFI, ERCC3, ROS1, ECE1, PEX1, TMEM242, BLMH, NPEPL1, HOXA6,
RBM34, LUZP2, BCL9, ATAD2B, PCDHB1, SLC35B1, RPL7A, KCNG1, COIL, SLC6A13, ZFR2, HOMER2, RGSL1, TSN, CHAF1A, PPP1R3A, SECISBP2L, ADAM3A, FOXN3, ARRB1, GAPDH, EBI3, RPL22, KCNC4, GPR135,
MYH13, TP53AIP1, H4C13, HNRNPK, USP32, MBL1P, TCTN1, MSH4, PILRA, GPD2, TSSK1B, COBLL1, LOC647070, MMP26, OTOF, BOK, COQ6, C5AR2, IL4, OR7E14P, KLHL11, NAA38, ITFG1, ZSCAN12, NKTR,
DCAF15, ARL3, ERC2-IT1, RBM12B-AS1, SPTLC3, SMARCD1, SLC5A6, TAB1, LSR, ORC4, TUBD1, ATP6V0A1, NDUFAF7, ARK2N, GNPDA1, ARHGAP28, CPSF4, OPRM1, STMN3, DOCK5, SYT12, BPTF, GABRG3, FMO4, GSTT2,
PPM1G, NDUFA9, OBSL1, SRPRA, EFR3B, RSU1, NEMP1, VPS53, INS, S100A1, SIK2, TNFRSF21, DGCR6L, PRDM8, DKFZP586I1420, THRA, KCNJ10, COLQ, HEXB, CTRL, PTPRS, RPL3, BAAT, PAQR5, VSIG4,
EPB42, BICRAL, KCNQ4, TBC1D22B, HOXA11, HNRNPU, OR51E2, CCDC106, NPY4R, OXCT2, HR, DTNB, ASAP1-IT1, PEX13, CASR, CLTC, NECAP1, DSTNP2, SGCD, ADCY1, POU6F2, ZNF613, BMP8A, ICMT, SULT1A2,
GADD45GIP1, HLA-F-AS1, LINC00474, PSMC2, EP300, MIOS, PTPN21, CDX4, PIWIL2, LOC100129361, MRS2, SEC24A, TESPA1, MMP24, SYNJ2BP, ZNF180, HOXB2, TLE6, SCEL, KCNA10, PRPF40A, CLSTN1, SPATS2, HCN2, GPR52,
LBR, CHRND, MOS, PDGFB, MIR22HG, LIMK1, TLX2, PRKAB1, TMEM248, MTMR6, FSCN3, PHF3, MED13, GLYAT, TMF1, NPTXR, SLC35F2, VPS13A, VPS13D, H2BC9, SLC27A6, CCDC134, CST1, CCDC81, SETD3,
PLAC4, FAM168B, ORMDL2, IMPG2, GBA3, SEMG1, FOXD2, TMEM40, H4C4, NR2C2, PBLD, CENPF, CIC, IGFBP2, TAF1C, RPS3A, ATP1B1, TRIM17, ENPEP, ZNF124, TPSD1, PDX1, JMJD1C, ATP1B3, KALRN,
DNAJC16, TSPAN12, AHCY, PBOV1, GPKOW, LMO1, RPGRIP1, TTC17, TIPARP, TULP3, SURF1, IFT56, DCUN1D4, EXOG, ATXN7L1, XAB2, MRPL40, HSF2BP, SH3TC2, PSIP1, H2BC3, GRIN2C, KCNA2, PRKCG, TARBP2
